CPC014 HT29 6H-pz0013-10.0
Homo sapiens, Enrichr library LINCS L1000 Chem Pert

Set type: genes differentially expressed after treatment with a drug or compound
Resource: https://clue.io/

Up-regulated or higher (11):
- BIRC3 (baculoviral IAP repeat containing 3)
- FBXO9 (F-box protein 9)
- COCH (cochlin)
- C5 (complement C5)
- ADH5 (alcohol dehydrogenase 5 (class III), chi polypeptide)
- TBC1D1 (TBC1 domain family member 1)
- TCF21 (transcription factor 21)
- SHTN1 (shootin 1)
- ADCY2 (adenylate cyclase 2)
- MNAT1 (MNAT1 component of CDK activating kinase)
- OR10J1 (olfactory receptor family 10 subfamily J member 1)

Down-regulated or lower (15):
ACSBG1 AHNAK AMPH ANXA11 ARHGAP28 AURKA BCL7A BHLHE40 CMA1 DNAJB4 DSG2 KNL1 MTCL1 NUBP2 OPLAH
